BRD-K71103788_DULOXETINE HYDROCHLORIDE_HA1E_24.0_h_10.0_um
Homo sapiens, Harmonizome dataset LINCS L1000 CMAP Signatures of Differentially Expressed Genes for Small Molecules

Set type: small molecule perturbation
Association: gene-small molecule associations by differential expression of gene following small molecule perturbation
Measurement: gene expression by L1000 assay

Increased expression (44):
SERPINF1, GPX3, HMGCS1, DDIT4, GPNMB, NUPR1, INSIG1, EFEMP1, PGD, KDM5D, FBN2, ALDH1A1, SELENBP1, DPP4, HMOX1, ME1, GREM1, CYTH1, CDKN1A, TKT, DDX3Y, CST3, 1060P11.3, S100A8, TIMP3,
CYBRD1, NQO1, ASNS, FABP4, HSPA1A, SERPINB2, SLC7A11, PHGDH, CCR7, GULP1, EIF1AY, RPS4Y1, IRS2, SFRP1, TSC22D3, TIPARP, TPSAB1, SQSTM1, G6PD

Decreased expression (38):
- APOA2 (apolipoprotein A2)
- SST (somatostatin)
- BHLHE41 (basic helix-loop-helix family member e41)
- ALB (albumin)
- SCGB2A2 (secretoglobin family 2A member 2)
- SCGB2A1 (secretoglobin family 2A member 1)
- ZIC1 (Zic family zinc finger 1)
- TPD52 (tumor protein D52)
- COL9A3 (collagen type IX alpha 3 chain)
- HSD17B11 (hydroxysteroid 17-beta dehydrogenase 11)
- CXADR (CXADR cell adhesion molecule)
- DHRS2 (dehydrogenase/reductase 2)
- SCGB1D2 (secretoglobin family 1D member 2)
- SPINK1 (serine peptidase inhibitor Kazal type 1)
- PCCB (propionyl-CoA carboxylase subunit beta)
- PTCH1 (patched 1)
- P4HA1 (prolyl 4-hydroxylase subunit alpha 1)
- ENOPH1 (enolase-phosphatase 1)
- SLC26A2 (solute carrier family 26 member 2)
- LYPLA1 (lysophospholipase 1)
- CDCA4 (cell division cycle associated 4)
- MMP10 (matrix metallopeptidase 10)
- ARHGDIB (Rho GDP dissociation inhibitor beta)
- SORL1 (sortilin related receptor 1)
- ENC1 (ectodermal-neural cortex 1)
- MYO10 (myosin X)
- PTGER4 (prostaglandin E receptor 4)
- APOA1 (apolipoprotein A1)
- BNIP3 (BCL2 interacting protein 3)
- PGK1 (phosphoglycerate kinase 1)
- H1-2 (H1.2 linker histone, cluster member)
- HMGCS2 (3-hydroxy-3-methylglutaryl-CoA synthase 2)
- XIST (X inactive specific transcript)
- PGAM1 (phosphoglycerate mutase 1)
- SPAG4 (sperm associated antigen 4)
- KDM3A (lysine demethylase 3A)
- LOC100505650
- NDRG1 (N-myc downstream regulated 1)
